# CPC007 MCF7 24H-trichostatin a-10.0

Organism: Homo sapiens
Source: Enrichr library LINCS L1000 Chem Pert
Set type: genes differentially expressed after treatment with a drug or compound
Resource: https://clue.io/

Up-regulated or higher (225):
ADCYAP1, KCNF1, GHR, IFT122, APIP, ZNF813, PTGES, FAS, AKR1C3, SNX6, DDX52, COL18A1, RAP2A, CHERP, LIMCH1, CLASP2, SMIM7, VAMP2, ATP6V0A2, ELP4, ITGB3, FAM168B, GNAI2, TCP10L3, GRN,
RIPOR1, CCNA2, PNLIPRP2, CASQ2, PRPF18, MCOLN1, DTL, AURKA, LHCGR, CPNE6, RAB3GAP2, WWC2, SPP1, MAP3K4, EDEM3, ABCB6, IGF2R, ARFGEF1, RMC1, GULP1, ADAM23, BDH2, FAM53C, GNAT1, PPP6R1,
CACNA1D, DCTD, BAP1, ADAM22, GNL3L, GTF2E2, CIB2, MELK, LMX1B, CRYGC, APOOL, ZWILCH, DMTN, MRPL12, CEP162, PDGFRA, NOTCH1, ALDH3A2, HSPH1, MIA2, GSC2, CFH, SLC17A7, FZR1, ETV2,
ADSL, CMPK1, PTN, CDS2, BHMT2, DST, KDM6A, ABCC6, LST1, ABCF3, ANGPTL2, CLU, CS, BCL6, ATP6V0A1, GRM1, PIN1P1, CLPX, HLA-F-AS1, ALAS1, NPAS2, B4GALT3, ZNF816, PNP, CPNE3,
ITGB4, FRS2, GDF10, LINC00115, EPHA3, ACO2, CLP1, ANP32A, PTK2B, ADAM17, APBB2, ARHGAP28, DTX2, VWA7, CALU, FSHB, ARID1A, PLXND1, EIF4ENIF1, APBA1, CSPG4, FYN, PMVK, GUCY1B2, CCDC144A,
AMDHD2, DLGAP1, CEP68, CTSS, CERS4, CCNA1, CRH, CEP85, TDRD3, CRYGB, HAB1, BAX, BAIAP3, ZNF91, ACOT9, DAPK1, BCL7C, TIMP2, TEDC2, APOE, SEPTIN6, ACAT2, DYRK2, COPS7B, PLS1,
DSC3, PID1, GP9, FSHR, KAT8, CD3E, AKR1C2, CTNNA1, MFF, CRISP1, SRCAP, CACNA1F, DR1, B3GALT4, CDK13, GADD45A, SLC35B1, CA12, PACSIN3, NAXD, ENSA, DPM2, CDKN2D, RAB5A, GOLGA1,
GALR2, BEST2, GRK6, GUCY1B1, ITGA4, ATRX, BATF, ZNF586, HMOX2, ST3GAL6, CLCN5, GTF2H3, TAF7L, ANGEL2, PTPRF, CLDN18, DSG2, GNAI3, VCAM1, HECA, CCND2, ACADL, HMGXB4, SMC1A, NR2F6,
EI24, TLR5, AOX1, ACOX3, ASS1, LIG3, DHRS12, ZWINT, MEIS3P1, CHIT1, CD58, FBXO24, GK, DCUN1D4, PPP1R3D, NSG2, KIR3DL1, COPS8, CD44, LEPR, KRT5, ABCC3, MARF1, ATP6AP2, CAPN1

Down-regulated or lower (194):
AARS1, AARSD1, AASDHPPT, ACO2, ACTB, ACTL6B, ACTN4, ACTR5, ADCY1, ADCY2, ADD3, ADGRB1, ADGRE3, ADSL, AFF1, AGK, AIPL1, AKAP13, ALDOA, ALDOC, AMD1, AP1M2, APAF1, APOBEC3G, ARAP2,
ARHGAP25, ARHGAP35, ARHGEF12, ARID4B, ARL2BP, ARL6IP4, ARRB2, ASGR1, ASMT, ATP2A3, ATP2C1, ATP6V1D, ATP8B4, ATP9A, B3GALT1, BABAM2, BAD, BAHD1, BBS10, BLCAP, BLK, BMP4, BMP5, BMP7, BRD4,
BTN3A1, C2CD2, CACNG2, CADM4, CALML3, CALY, CAPZB, CASP10, CBX3, CCDC93, CCHCR1, CCNH, CCNT2, CCZ1, CD207, CD24, CD3G, CD4, CD7, CD84, CDC14A, CDC42EP2, CES3, CHD3, CHD7,
CHRNA5, CHRNA6, CLCA1, CLINT1, CMKLR1, CNOT7, COA1, COPB2, CROCC, CRYBB1, CTRL, CUL9, CYLD, CYP1A1, DAXX, DBP, DCAF7, DDX43, DEGS1, DIMT1, DNAI2, DNASE1L1, DPP6, DSCC1, DSP,
DUS1L, DUSP3, DUSP4, EBP, EFCAB14, ELK4, EPHA3, FAM13A, FBLN2, FBRS, FBXO11, FERMT2, FGFR2, FKBP11, FKBP1A, FRMPD1, FUBP1, FZD1, GABRR2, GCNT1, GDI2, GLOD4, GNPAT, GPR137, GPR161,
GPR25, GRIN1, GRM4, GUCY1A2, HCG4, HLA-DMA, HLA-DRA, HOOK1, HR44, HUWE1, IFNA10, IGF2R, IL1A, JMJD6, JPT2, KLF15, KNG1, LINC01565, LRCH1, LYRM1, MACIR, MNAT1, MSH6, MVB12B, MYL9,
MYO1F, NALF2, NPAS2, NPRL3, NR3C1, NRIP3, NUSAP1, OPLAH, OXA1L, OXCT1, PCM1, PHGDH, POLD4, POLG2, POLR1HASP, POP4, PPP1CA, RECK, RFX5, SHB, SLC25A46, SMNDC1, STAT5B, TAF6, TAOK2,
TCERG1, TIMM17B, TMCO1, TMPRSS3, TOP2A, TRAPPC6A, TSPAN3, TUBB6, URI1, USP14, UTP25, ZC2HC1C, ZMYM2, ZNF839, ZNF84, ZNHIT1, ZNRF4, ZP2, ZRSR2
